Organism: Homo sapiens
Source: Harmonizome dataset Tahoe Therapeutics Tahoe 100M Perturbation Atlas
Set type: drug perturbation
Association: gene-drug perturbation associations by differential expression of gene following drug perturbation
Measurement: gene expression by RNA-seq

Increased expression (100):
FMN1, VCL, TLE4, ZSWIM6, PRKCA, GBE1, NALF1, TPST1, HSP90AB1, GAPDH, BPTF, VMP1, ASH1L, SLIT2, FAM107B, FLT1, UBR5, CEMIP, NFAT5, ZNF638, LGR5, FERMT2, INTS6, HELZ, NPAS2,
STAT3, MEIS2, HOMER1, FNDC3A, ANTXR1, MED13, FNDC3B, PCBP3, EXOC4, ITPRID2, ARHGAP5, CDH10, FAM13A, RASSF8, PCM1, PTPRM, GPBP1, NR4A3, MBD5, STAT1, MCL1, EXT1, BCAS3, EIF2AK2, PLAT,
RPL4, SEPTIN9, RUNX1T1, STK38L, GAB2, PPFIBP1, MYO1E, RAD51B, SLC2A3, DNMBP, SLC6A6, ADAMTS1, MYH9, KHDRBS3, ARID4B, ASPH, MRTFA, SMYD3, LARGE1, COL4A2, RAB30, PDLIM5, RABGEF1, TMTC2, PITPNC1,
GLCCI1, EEA1, LAMC1, CSNK1A1, UBAP1, HERC4, HSPA8, SDCCAG8, PARP14, PTPRK, FTO, FNBP1, ASPM, VCAN, APLP2, CTNNB1, PDE10A, NRIP1, ELL2, MAN1A1, NPTN, CNOT1, PALLD, EEF1A1, TCF12

Decreased expression (100):
IGF2 PTMA HSPA5 VIM NRG1 RPS24 ACTG1 RPL35A DDX1 TMSB10 HSP90B1 RPL11 RPL38 RPL31 SYT1 RPS8 RPS6 TPT1 RPS23 FTL RPL12 RPS16 KPNB1 RPL23 NDRG1
CD36 GPC5 NAP1L1 COL1A1 RPLP2 S100A6 SETD5 PDE4D RPS25 CANX RPL28 GARS1 HM13 EIF5B RTN4 RPL36 RPS3 IARS1 RPS21 CD55 ENO1 RAD21 SEC31A GDF15 PIBF1
ARHGEF12 IL1RAPL1 GCC2 RPS29 CALR KCNMA1 S100A10 RPS14 RPS19 RPL9 NUCKS1 IER3 DLC1 H3-3B PCDH9 RPL34 LPIN1 RPL32 NME2 TAF1D LINGO2 WDR45B HMGB1 CSDE1 RPLP1
YWHAB MAP1B HMGA1 SRPK2 RANBP17 RPL36A RBMX NCOR1 CHCHD2 ZNFX1 GNAS NF1 KIF26A PPIG OGA RPS27 FN1 FBL TTC3 KCNQ5 HNRNPA3 HNRNPU MT2A PCNP P4HB

Gene set: DT-061_CHP-212
DT-061 perturbation in CHP-212 cell line (Tahoe Therapeutics)
